# formaldehyde 712 rat GSE7002 sample 3543

Organism: Rattus norvegicus
Source: Enrichr library Drug Perturbations from GEO
Set type: genes differentially expressed after treatment with a drug or compound
Resource: http://www.ncbi.nlm.nih.gov/geo/

Up-regulated or higher (313):
A2ml1 Abcg2 Acan Acp3 Actg2 Adgre1 Aebp1 Agtr1a Akr1c3 Alas1 Alx1 Ambn Amelx Angptl2 Antxr1 Apod Armcx4 Aspn Nat8f3 Atp6v0a4 B4galt6 Bcat1 Bdh2 Bhlha15 Bhlhe40
Bhlhe41 Bmp3 Bmper Bpifb6 C1qb Cabs1 Calb1 Calr4 Camp Ca6 Ccdc80 Ccl7 Ccn1 Ccn2 Cd163 Cd48 Cemip Cfd Chad Chia Chrdl1 Chst2 Cilp2 Clcnkb Cldn1
Cldn11 Clec10a Clec4a3 Clmp Cnmd Col10a1 Col12a1 Col14a1 Col18a1 Col24a1 Col2a1 Col4a1 Col5a3 Col6a3 Col8a1 Col8a2 Col9a3 Colec12 Comp Coq10b Cpa3 Cped1 Mcpt1 Cpxm1 Cpxm2
Crispld2 Csn3 Ctrc Ctsk Cxcl14 Cyp1a2 Cyp1b1 Cyp2b21 Cyp4a8 Cys1 Cytl1 Dab2 Dbp Dcn Ddr2 Defa5 Dmrtc1c1 Dnase1 Ednrb Enpp2 Epdr1 Ephb1 Ermn Errfi1 F13a1
F5 Fam167a Fam180a Fap Fat4 Fbll1 Fbn1 Fbp1 Fkbp7 Fmo1 Fmod Fn1 Fndc1 Folr1 Fosb Fstl1 Fzd1 Gal Gask1b Gdf10 Glul Gp2 Gpx6 Gpx7 Gpx8
Grem1 Grem2 Gulp1 Hmgcs2 Hmox1 Hmx1 Hpd Id3 Igf1 Igfbp3 Igfbp6 Igsf10 Il6 Il6r Ing3 Inmt Itga1 Itgbl1 Kap Kcne1 Klk1 Krt1 Lama3 Lamc1 Larp6
Lcp2 Lgals1 Lims2 Lmcd1 LOC100360737 Adgra2 LOC100365904 LOC100912205 LOC100912470 LOC259245 Mup4l1 Serpina3l LOC362795 Tcea1l1 Depp1 Lcnl LOC685305 Mup18 LOC687839 Lpal2 Loricrin Loxl1 Loxl3 Lrp4 Lrrc15
Lum Ly6al Lypd8 Lyve1 Mab21l3 Maml3 Mars2 Mboat2 Megf6 Mfap2 Mfap4 Mgp Mlip Mme Mn1 Mrc1 Msx1 Mt2 Mup5 Mxra8 Myh11 Myoc Ndn Nectin3 Nid2
Nnt Nol3 Npl Nr1d2 Ca1 Ca2 Nr4a3 Nts Ogn Olfml1 Omd Osgin1 Palmd Pcdh18 Pdgfra Pdgfrl Penk Per1 Per2 Pfdn6 Pgm5 Pip Pitx2 Plpp1 PMF31
Pmp22 Prelp Pros1 Prss23 Prss35 Np4 Ptgds Ptgis Pthlh Rarres2 Rasl11b Ratnp-3b Rcan1 Rcn3 Rd3l Reck Reg3b Ecrg4 Larp4-ps1 Glal C15h8orf58 Qpct RGD1562704 RGD1564318 Rgl1
Rgr S100a8 S100b S100g FAM154A Scara3 Scara5 Scgb3a1 Scn7a Sema3a Serpine1 Sfrp2 Sgk1 Slc13a5 Slc19a2 Slc20a1 Slc24a4 Slc25a15 Slc26a1 Slc29a1 Slc34a2 Slc37a2 Slc39a8 Slc41a2 Slc6a4
Slc7a11 Slc9b2 Slit3 Snai1 Sparcl1 Spp1 Sprr1b Srpx Srpx2 Stc2 Sult1a1 Sval2 Tef Tenm3 Tfrc Thbs2 Thbs4 Thy1 Timp3 Tmem100 Tmem45a Tnc Tnfrsf11b Tnn Tpsab1
Trio Tsc22d2 Tsc22d3 Tsku Tspan4 Ugt2a1 Vcan Vstm4 Vwf Wee1 Wfdc10a Wfdc18 Zfp521

Down-regulated or lower (287):
Aacs, Acta1, Actn3, Ang, Ankrd23, Aplp1, Apol9a, Arhgap9, Atp2a1, Atp6v1g3, Avp, B3galt5, B3gnt5, Bak1, Bmal1, Btbd16, C3, Cacnb3, Cage1, Calcb, Caly, Capn13, Ca8, Casq1, Cav3,
Cbx2, Cbx8, Ccdc34, Ccdc78, Ccdc81, Ccl3, Ccr6, Cd55, Cd79b, Cdhr4, Cfap100, Cfb, Chac1, Ckm, Ckmt2, Clca2, Clca4l, Cldn2, Cldn22, Cnfn, Coro1a, Cotl1, Cox20, Cox6a2, Cpeb1,
Crct1, Crlf1, Crmp1, Csf3, Csf3r, Ctxn1, Cxcl11, Cxcl2, Cxcl6, Dbndd2, Dhdds, Dhrs9, Dnah7, Dppa3, Dpysl5, Drd2, Duox2, Ebf2, Efhc1, Elavl4, Elmod1, Emx2, Eno3, Ercc5, Erich2,
Evi2a, Fabp4, Faim2, Fam227a, Fam3b, Fam3d, Fcgbp, Fgfbp1, Foxe1, Foxi1, Foxj1, Frs3, Fut1, Gadd45gip1, Galnt6, Gdap1, Gimap7, Gjb6, Glrx, Gnal, Gng3, Gng8, Gpr162, Gramd2b, Hjv,
Hopx, Hs3st6, Hspb6, Ifit2, Ifit3, Ift70a1, Igg-2a, Igh-6, Ighg1, Il1b, Il1r2, Il1rn, Ino80b, Irf7, Isg15, Jakmip1, Kcnh4, Kctd11, Kif15, Klhl41, Klk10, Krt12, Krt13, Krt17, Krt4,
Lca5, Lcn2, Lgals3bp, Lgi1, Lhx2, Lingo1, LOC102551114, LOC100363606, LOC685771, Saal1, Lratd1, Lrrc23, Lrrc36, Lrrc56, Ltb, Ly6c, Lypd6b, Mall, Mapre3, Mark2, Mb, Mef2b, Melk, Meox2, Mink1,
Mmp3, Ms4a1, Muc1, Muc5ac, Mxd1, Mybpc1, Mybpc2, Myh1, Myl1, Myl11, Myom2, Myot, Myoz1, Ncapg2, Neurod1, Nhlh1, Nnat, Npas2, Nrgn, Nsg2, Olig1, Or7a38c, Ooep, Orai3, Osgin2,
Otc, Padi1, Parm1, Pbsn, Pcdh8, Pck2, Pcolce2, Pcp4l1, Pde4a, Pdpk1, Pfkl, Pgam2, Pgbd5, Phlda1, Pitx1, Plek, Plscr2, Ppm1j, Ppp1r16a, Ppp1r1a, Ppp1r1b, Prkacb, Prss22, Prss30, Prss32,
Psca, Ptprn2, Pvalb, Pwwp2b, Rab3a, Rab6b, Rarg, Rassf6, Rbm11, Rbp1, Rd3, Rfx2, Jhy, Cfap276, Fads2b, Inava, Samd9, Mab21l4, C20h22orf15, Liat1, Ripply1, Rnf182, Rnf39, Rprm, Spaca9,
Rtn2, Rwdd2a, S100a5, S100a7a, Scn4b, Scnn1a, Serpinb10, Serpinb2, Serpinb3a, Serpini1, SETD8-PS1, Sgpl1, Slc26a4, Slc38a4, Slc45a3, Sln, Sox11, Spdef, Spink5, Spns2, Sprr1a, Sprr3, Stfa3, Stmn2, Stmn3,
Stx1a, Svop, Syne4, Syt5, Syvn1, Tbc1d10c, Tcap, Tesc, Tmem130, Tmprss11d, Tnnc2, Tnni2, Tnnt3, Tor4a, Tpm1, Tpm2, Tppp3, Trib3, Trpv2, Tspyl4, Ttll7, Ube2t, Ubxn11, Uchl1, Ucp2,
Uncx, Upk3bl1, Vbp1, Vwa3b, Wdr31, Wiz, Xiap, Zbtb41, Zc3h12a, Zcchc18, Zfp474, Zfp775

Study: GSE7002
